Experiment: JUN KO MOUSE GSE27028 CREEDSID GENE 321 DOWN
Species: Mus musculus (genes given as human orthologs)
Database: ChEA3 benchmark signatures
Content: genes that go down after a single transcription factor is knocked out, knocked down or overexpressed (GEO study)

Genes (257):
ABCC1 ACKR2 ACO1 ADGRE5 ADSS1 AGPAT4 AHCYL2 AIM2 AKIP1 APBA1 APOBEC1 ARHGAP42 ARID5B ARMCX3 ATOX1 ATP2A3 ATXN1 B3GALT5 BAG3 BAMBI BCHE BEX3 BMF BTBD2 CARD11
CBR1 CCR7 CD19 CD36 CD72 CD74 CDK6 CDKN1A CDKN2A CEP170B CEP70 CHAMP1 CHD3 CHPT1 CHST11 CKAP4 CLCF1 CLGN CMTM8 CORO2A CPEB2 CPNE2 CPNE3 CTSE CUL7
CYB5A CYFIP2 DAP DCXR DDX3Y DECR1 DHRS3 DNAJC6 DOCK7 DOCK8 DTX4 E2F6 EGLN3 EIF5A2 EMB EMID1 ENG ENPEP EPHA2 EXT1 FADS2 FADS3 FCGR3A FGD2 FGL2
FHL1 FNDC3A FOXF2 FRMD4B FSTL1 FUOM FXYD5 FYRD1 GAPT GCM2 GCNT1 GIMAP3P GLDC GLMP GNAI1 GNG12 GOLM1 GPAT2 GPR132 GRAMD2B GRB7 GSN GTF2IRD1 GVINP1 H19
HAAO HEXA HK1 HMGA1 HMOX1 ICOSLG IFITM1 IFITM3 IFNA16 IGF2R IGFBP4 IGSF5 IL2RA IPO4 ITGA6 ITGA9 ITPK1 JUN KCTD15 KDM5D KSR1 LAPTM5 LCK LCP2 LDAF1
LDLRAD4 LGR4 LHFPL2 LIFR LIMK1 LMO7 LPXN MAP2 MC1R MDFI MFSD2A MGST1 MICALL2 MIR675 MMP14 MTMR10 MYL4 NAGA NEDD4L NETO2 NPEPL1 NQO1 NR1I4 NSUN3 OGFRL1
OPHN1 OTUB2 PADI2 PALM PDE5A PDLIM1 PEPD PER2 PHKA1 PHLDA3 PIPOX PJA1 PLEKHA8 PLEKHB2 PLOD2 PLSCR1 PLSCR4 PLXNA2 PLXND1 POGLUT1 POMGNT2 PPP2R3A PRDM5 PRKCG PSRC1
PTGIR PTK2B PTPN21 PTPN22 PTTG1 RAB32 RAB39B RADIL RAI14 RASGRP1 RASSF4 RBMS3 RETREG1 RGS1 RGS10 RGS16 RHOBTB3 RIMKLA RIPK3 RMDN1 RNF130 RPGR RPLP2 RPRM RPS6KC1
RTN4RL2 S100A1 SBK1 SDC1 SEMA3A SEMA5B SEMA7A SLC14A1 SLC15A2 SLC17A8 SLC18B1 SLC22A15 SLC25A53 SLC27A1 SLC29A3 SLC35F2 SLC39A11 SLC47A2 SLC49A4 SMIM24 SP100 SPIB SPP1 SPTBN1 SSC5D
ST3GAL4 ST3GAL5 STARD10 SYDE1 TBC1D9B TCEAL9 TDRKH TES THBD TMBIM4 TMC7 TMEM108 TMEM41A TNFRSF10B TPH1 TSC22D1 TSPAN12 TSPAN4 TTC39C TUBA8 TUBB3 TUBB6 UBQLN2 UNC13D UTY
VAT1L VKORC1 VRTN XYLB ZC3H12D ZFHX3 ZHX2
